Organism: Mus musculus (genes given as human orthologs)
Source: ChEA3 benchmark signatures
Content: genes that go down after a single transcription factor is knocked out, knocked down or overexpressed (GEO study)

Genes (212):
IRF6, APLNR, CLDN8, NR3C2, ZSWIM1, DKK2, PRR5L, VEGFC, SP8, UBXN8, ENPP1, SNHG3, DMKN, VMP1, LNX1, HAO1, MAX, MAOB, POF1B, BPGM, RGS2, PTN, CDH11, HSD17B1, ANKRD61,
PRPS2, MAMDC2, SGK1, NRP2, NPY, MOXD1, ASAH1, KDELR3, IRGC, P2RX5, IFITM3, TEX29, HTRA1, FKBP9, NR6A1, PMAIP1, ATG10, VPS35, PLAC8, DRGX, SMPX, PF4, ZFP69, SNX7, ANXA3,
COL11A1, PUS7, CPA6, ST3GAL5, RPA3, BMP4, ANKRD50, SPINK2, SLC30A4, SYTL2, TMEM141, KLHL42, BCAT2, CLDN10, MYL1, ALG13, ZSWIM7, FLRT3, NAT2, TRIM13, POLR3G, KIF11, GJA4, SRGAP1, FABP7,
ATP6AP2, PTH1R, IDI2, COG6, LUM, TXNDC16, RASA3, NEUROG3, CHAC2, CEACAM1, FOSL2, TENT5A, LBR, CPNE8, CCNE2, CYB5R1, MYD88, LGR5, PPIP5K1, KCTD12, MYOT, ERG, BAMBI, RHOJ, CLEC1B,
MUC15, LCP1, ITPRID2, CCN2, PPIP5K2, GBX2, DDIAS, SVIP, FILIP1L, LDHC, GNPTAB, IRS4, GAP43, ANXA5, GAN, CNTNAP4, IRS2, SNCA, APCDD1, RAB29, FRG1, DLX1, TWIST1, CLHC1, HACD1,
MACC1, CDA, ADORA2B, CHMP2B, GSC, SLITRK6, ACYP2, LIN28A, RBBP9, SLC2A3, NR1I4, CCNJ, CHL1, C1QTNF12, CNR1, GJB5, ITGBL1, ITPA, NEGR1, TMEM185B, DSC2, XPNPEP3, LORICRIN, SOX2, TMEM278,
HAPLN1, RAB33B, SLC35D3, DLX2, DCAF10, GALK2, SLC7A3, ZIC1, ABHD1, KPNA4, AMD1, ADGRA2, CNN2, MGLL, PRDM1, FST, GAS2L3, ATP10A, TAGLN, ABCA9, PAX8, TAF1B, HACD2, STBD1, TAF5,
AFG2B, IL3RA, GCNT1, GPX2, TIRAP, CMTM5, GUCY2EP, TIGD2, ADSS1, CHDH, MYZAP, NOSIP, KLHL8, ISOC1, TLR2, DKK1, EEA1, GTF2H5, LMO4, PLA2G4B, PLAGL1, PCOLCE2, MID1IP1, MSX1, NIPAL4,
GABRB3, ELAVL2, TNIP2, KRT23, SOX2-OT, TPPP, NXPE4, PTHLH, STX18, OLIG1, EMILIN2, TSPAN12

Experiment: DLX5 DEFICIENCY MOUSE GSE22381 CREEDSID GENE 382 DOWN
